U2Os Lines Transfected Microrna-571 GSE118998 2
Homo sapiens, Enrichr library RNAseq Automatic GEO Signatures Human

Study: GSE118998
Set type: genes differentially expressed between conditions of a GEO RNA-seq study

Up-regulated or higher (250):
PTP4A1, TAF4B, USP28, PLOD2, AIMP1, ZFAT, DENR, BRF1, SAMTOR, SLC38A1, C19orf25, THAP6, TSNAX, PVR, ZFPM1, RB1CC1, SNAPC1, SPDYE12, PTPN12, RP11-903H12.5, FBXO8, NGFR, TMEM106B, BRD9, FBXO25,
RUMY3, ANKRA2, NSUN6, LCOR, SEC16A, TIPIN, ZNF138, DTL, ZNF354A, BAIAP2, TRAM1, UBQLN2, TRIM8, LNPK, N4BP2, PIGQ, ENOPH1, ZBED8, C2orf15, KCTD5, C5orf24, ZEB2, CH17-264B6.3, GREB1L, HSPA9,
PDPK1, AC090498.1, SLC25A33, AMACR, BTF3L4, SHLD2P1, FZD6, UCHL5, EEA1, NOC3L, CLPTM1L, PARP12, RFT1, DDX21, EFCAB7, ETNK1, XPOT, RP11-61N20.3, TET1, RYBP, PDE7B, PWP2, VLDLR, RIMOC1, NEDD1,
BAG2, ARL5A, STK26, HSDL2, YEATS4, HSPA4L, INTS4P2, TMEM38B, THNSL1, PTPN11, ARFIP1, BCR, GPR27, MAPK6, RDX, ZC3H3, PKIA, ARFRP1, PSMD10, AXIN1, LMTK1, FOXC1, WASHC4, RBBP8, BORCS7,
NEK1, TMEM129, SLC19A1, PLK4, MARCHF7, MKRN2, ATG7, GTF2H3, ACVR1, TRUB1, BNIP3L, AL034550.1, QRSL1, LIMS1, EIF4EP2, PDE12, ATF2, FEZ2, TMEM165, SHCBP1, ZNF592, MNX1, TNPO1, USP38, BTBD8,
SPATA9, CHAF1B, SCAPER, C11orf58, TC2N, GRAMD4, XRCC3, ODC1, DDX59, PARP11, YES1, RFESD, ZC2HC1C, H4C15, GOLGA4, ZNF92, CAPN7, NMD3, DCPH1, FNBP1L, VPS54, RPS20P33, SLC7A5, RIOX2, CXCL14,
CDC73, ARPP19, ARRDC3, RMI1, LMBR1, KLHL9, PLS1, RP11-536C10.19, PRR34, SPOPL, TWF1, RP3-461F17.3, FBXO31, NCKAP1, L3MBTL3, UGP2, H1-0, FZD9, GTF2F2, DICER1, FAM107B, IFT74, CFAP97, AZIN1, BRD1,
NAGLU, RPL22L1, EIF3J, INPP5A, SRPK2, IQANK1, TRMT2A, LRRC40, RHOB, IGSF10, LYPLA1, NAA50, GIN1, TM9SF3, ZNF627, TCF12, PLD6, SPPL2A, ANKRD11, TMEM33, CCSAP, PMS2, ELAVL2, SDAD1, AC109829.2,
CENPQ, PDIK1L, SLC16A9, ABCE1, SLC49A4, JRK, LSM12, PPID, RHOT1, SHOC2, HUS1, RFC3, SAV1, E2F2, ISCA1, SLC7A1, SYPL1, PSMC1P1, ZBTB46, AB019441.29, MBTPS2, COX19, OTUD4, MBLAC2, RSBN1,
RP11-724O16.1, RNF138, SHLD2P3, NAMPT, WASL, TICAM2, ZFR, CLBA1, SPRN, CMPK1, CCDC117, RABGAP1L, ISY1-RAB43, GPSM3, DNAJC5, REST, CHORDC1, GOLGA8G, CAPN15, DUSP2, HLA-J, AHCTF1, AASDHPPT, ZNF711, MAK16

Down-regulated or lower (250):
AL049829.1, PDZK1P1, WDR83OS, TMEM91, PTPRVP, CCDC17, GPR35, OLR1, TLR3, DLEC1, PITX1, PLAT, IFITM10, CTD-2311M21.2, RP11-34P13.15, GPR157, CRYGS, TBC1D26, NR2E1, PIMREG, IL11RA, SBK1, PSORS1C1, RPL9P8, FPR1,
UBAP1L, RP11-452N17.1, ZNF80, EPS8L2, MTND1P23, HRH3, ADSS1, GDPD3, MDGA1, AGAP5, PDE6G, MSS51, TINCR, RGS4, NES, LASP1NB, CCDC68, COL13A1, RPS28P7, NPTXR, CTD-2583A14.11, GADD45B, TGM1, TPI1P2, NPIPB15,
YWHAE, MAGED4B, CYP4F29P, VWFP1, PIK3R5, CYP24A1, MIR9-1HG, EBF4, RPL36A-HNRNPH2, SIGLEC1, CAPS, RP5-867C24.1, AC019109.1, TAGLN, LAP3P2, CTD-3105H18.14, TRIM54, RP11-529K1.3, RP11-372E1.1, KCTD14, RIPK1, CRMP1, RSKR, ESYT1, ANKLE1,
GOLGA2P5, NKX3-1, RP5-1022E24.6, SNX32, YJEFN3, NTN5, IRF5, ZCCHC12, DHDDS, DUSP5, WNK4, NPIPB11, RNASE4, LRP11, MLC1, KCNC3, PSMC1P5, GNB3, RP5-994D16.11, DDX18P1, TNNI3K, FIBCD1, RYR1, DRC5, DNHD1,
PPP1R27, CLEC4M, BLOC1S3, TIMP2, STUM, FAM184B, KCND1, MUC12, QPRT, LAG3, EIF4E1B, RPLP0P2, NDUFC2-KCTD14, BRI3, SMPD4P1, CCDC80, DPYSL5, KMO, RP11-574K11.31, HYPK, RASA4CP, KCNH3, BMS1P11, KLHDC8A, FREM2,
CALB2, SLC37A2, VWCE, SLC6A4, MEIS3, ANKRD20A2P, SPSB1, RAB43, LTBR, DDX11L9, TMEM53, SEPTIN1, ZDHHC23, FOSB, RPL7P28, SPRED3, TRPV1, NPTX2, MT2A, KCNE3, TCAP, RP11-514O12.4, MUSTN1, IDI1, OAF,
AD000671.6, COL6A6, HPSE, FUT3, GAB3, SNX12, RP11-435I10.4, C1orf216, NLRP1, PEAK3, BTN1A1, LRRK1, C2, RABL2A, LTB4R, FAM86B2, RP11-762I7.5, RP4-713B5.2, IL12RB2, AOC3, ANPEP, SFTPB, TCEA1P2, MAPK8IP2, TUBB8P1,
ADAM8, CCNF, PRR5-ARHGAP8, PRRT3, AC072052.7, C1QTNF6, WNT2B, PDGFRL, ENHO, RP11-9J18.1, RP11-536C10.17, CNNM1, RP11-159D12.5, MUC6, SLC8A3, PRSS53, NBPF10, SH3BGRL3, FNDC4, MMP14, C1S, TREX1, BTN3A3, RP11-106M3.2, EEF1A1P30,
KCNJ14, VSIG10, RP11-287D1.3, GRB7, CRX, LRRC20, GAL3ST4, COL7A1, SDF2L1, LAT, IFI27L2, PYY, CKMT1B, CNGB1, RHBDL1, RAB38, AL023875.1, DEPP1, RP11-295K3.1, LCNL1, LDHD, ASIC4, TMEM54, ORAI3, SLC26A10P,
HAPLN2, SACK1E, SCUBE1, RP11-347J14.4, CD14, CPNE2, GRAMD1B, HIP1, PCYT1B, RNF112, HAPLN3, SULT2A1, CH17-264B6.4, PAQR6, CD74, RP11-212D19.4, GCNA, NUTM2A, FER1L4, CFB, MANF, GADD45G, DMGDH, NOVA2, AC006978.6
